Organism: Homo sapiens
Source: Enrichr library LINCS L1000 Chem Pert
Set type: genes differentially expressed after treatment with a drug or compound
Resource: https://clue.io/

Up-regulated or higher (64):
SNX11 PHKA1 KIAA0319L TBC1D1 ETF1 LAMA5 CEP76 TJAP1 MLEC CAT ECPAS RNMT IPO9 CDC42EP1 LRTM1 TAPBPL CALY NPHP4 LHX1 KCND3 NPHS2 PAX4 NR3C1 IFT122 CPD
EXOSC4 LYST BCL6 IDUA PIP4K2A ADCY2 AGL ABAT USP15 KCNK5 ZSCAN16 MAPRE3 MEAK7 MPP3 ATP6V0C ANAPC5 ITGB1BP1 ULK2 PTMA GCLC NFATC3 APOBEC3A PRPF4 ITSN1 CMAS
IL6ST NPHS1 PLCE1 TAFAZZIN MTCL1 CTNNAL1 FLJ42627 AMIGO2 AMPH IGHMBP2 KAZN DUSP7 KATNA1 RNF167

Down-regulated or lower (44):
BBS4, ACKR4, CEP135, DHRS2, QTMAN, CLPP, CUL4B, ZNF821, CYP2A7, FBXO38, ARHGAP25, SSBP2, ZNF83, ARID1A, ZSWIM1, GJA4, ZNF862, PPP1R17, GULP1, CACFD1, ADCY2, DAPK3, APBA1, POU5F1P4, DR1,
PWP1, ATP7A, VIPAS39, PRB1, EIF2D, DPYD, CD6, TANC2, GUCY1B1, TALDO1, BMP15, FGA, CHEK1, CLDN7, B4GALT7, TMEM230, ZSCAN5A, ERBIN, ZSCAN2

Gene set: CPC002 HA1E 24H-rs 56812 hydrochloride-10.0
